Set: Prestwick-1085-5774
Species: Homo sapiens
Database: Harmonizome dataset CMAP Signatures of Differentially Expressed Genes for Small Molecules
Set type: small molecule perturbation
Association: gene-small molecule associations by differential expression of gene following small molecule perturbation
Measurement: gene expression by microarray

Increased expression (98):
- ADAM22 (ADAM metallopeptidase domain 22)
- ALOX5AP (arachidonate 5-lipoxygenase activating protein)
- ALPK1 (alpha kinase 1)
- ARHGEF15 (Rho guanine nucleotide exchange factor 15)
- ARTN (artemin)
- ATP6V0A1 (ATPase H+ transporting V0 subunit a1)
- C1orf54 (chromosome 1 open reading frame 54)
- C1S (complement C1s)
- C6 (complement C6)
- CD40 (CD40 molecule)
- CEACAM7 (CEA cell adhesion molecule 7)
- CHRNA4 (cholinergic receptor nicotinic alpha 4 subunit)
- CHST5 (carbohydrate sulfotransferase 5)
- CLCN7 (Cl-/H+ antiporter 7)
- CNR2 (cannabinoid receptor 2)
- CPB2 (carboxypeptidase B2)
- CPN2 (carboxypeptidase N subunit 2)
- CSDC2 (cold shock domain containing C2)
- DAGLA (diacylglycerol lipase alpha)
- EDA (ectodysplasin A)
- EPB41L5 (erythrocyte membrane protein band 4.1 like 5)
- FAM30A (family with sequence similarity 30 member A)
- FBXL18 (F-box and leucine rich repeat protein 18)
- FCAR (Fc alpha receptor)
- FCN2 (ficolin 2)
- FGB (fibrinogen beta chain)
- FLT4 (fms related receptor tyrosine kinase 4)
- FMNL1 (formin like 1)
- FUT7 (fucosyltransferase 7)
- GATM (glycine amidinotransferase)
- GFOD2 (Gfo/Idh/MocA-like oxidoreductase domain containing 2)
- GNRH2 (gonadotropin releasing hormone 2)
- GRIK5 (glutamate ionotropic receptor kainate type subunit 5)
- GRK3 (G protein-coupled receptor kinase 3)
- GUSBP3 (GUSB pseudogene 3)
- HECW1 (HECT, C2 and WW domain containing E3 ubiquitin protein ligase 1)
- HGF (hepatocyte growth factor)
- HOMER3 (homer scaffold protein 3)
- HOXB7 (homeobox B7)
- IGLL3P (immunoglobulin lambda like polypeptide 3, pseudogene)
- KCNE4 (potassium voltage-gated channel subfamily E regulatory subunit 4)
- KIAA0319L (KIAA0319 like)
- KLF4 (KLF transcription factor 4)
- KMT2A (lysine methyltransferase 2A)
- KRT85 (keratin 85)
- LOC647070
- MED25 (mediator complex subunit 25)
- MINDY1 (MINDY lysine 48 deubiquitinase 1)
- MRPS18C (mitochondrial ribosomal protein S18C)
- MS4A1 (membrane spanning 4-domains A1)
- MSI1 (musashi RNA binding protein 1)
- NFKBIL1 (NFKB inhibitor like 1)
- NRCAM (neuronal cell adhesion molecule)
- OBSL1 (obscurin like cytoskeletal adaptor 1)
- OR7A10 (olfactory receptor family 7 subfamily A member 10)
- PACC1 (proton activated chloride channel 1)
- PAIP2B (poly(A) binding protein interacting protein 2B)
- PATJ (PATJ crumbs cell polarity complex component)
- PCDHB13 (protocadherin beta 13)
- PFKFB4 (6-phosphofructo-2-kinase/fructose-2,6-biphosphatase 4)
- PGK2 (phosphoglycerate kinase 2)
- PIK3IP1 (phosphoinositide-3-kinase interacting protein 1)
- PKNOX1 (PBX/knotted 1 homeobox 1)
- PLK4 (polo like kinase 4)
- PML (PML nuclear body scaffold)
- PPIAL4A (peptidylprolyl isomerase A like 4A)
- PRKACA (protein kinase cAMP-activated catalytic subunit alpha)
- RAB6B (RAB6B, member RAS oncogene family)
- RDX (radixin)
- REPS1 (RALBP1 associated Eps domain containing 1)
- RUNX1T1 (RUNX1 partner transcriptional co-repressor 1)
- S1PR1 (sphingosine-1-phosphate receptor 1)
- SCN11A (sodium voltage-gated channel alpha subunit 11)
- SCN1B (sodium voltage-gated channel beta subunit 1)
- SFTPB (surfactant protein B)
- SLC11A1 (solute carrier family 11 member 1)
- SLC25A21 (solute carrier family 25 member 21)
- SLCO4C1 (solute carrier organic anion transporter family member 4C1)
- SMARCD1 (SWI/SNF related BAF chromatin remodeling complex subunit D1)
- SPACA9 (sperm acrosome associated 9)
- SRCAP (Snf2 related CREBBP activator protein)
- ST18 (ST18 C2H2C-type zinc finger transcription factor)
- TAGLN3 (transgelin 3)
- TAPBP (TAP binding protein)
- TAS2R4 (taste 2 receptor member 4)
- TBX1 (T-box transcription factor 1)
- TFCP2L1 (transcription factor CP2 like 1)
- TNFRSF13B (TNF receptor superfamily member 13B)
- TNIK (TRAF2 and NCK interacting kinase)
- TPM1 (tropomyosin 1)
- TRIM29 (tripartite motif containing 29)
- TRIM31 (tripartite motif containing 31)
- ULBP1 (UL16 binding protein 1)
- USP2 (ubiquitin specific peptidase 2)
- VNN1 (vanin 1)
- VWA5A (von Willebrand factor A domain containing 5A)
- WIZ (WIZ zinc finger)
- XIAP (X-linked inhibitor of apoptosis)

Decreased expression (98):
- ADCY6 (adenylate cyclase 6)
- ADTRP (androgen dependent TFPI regulating protein)
- APBB3 (amyloid beta precursor protein binding family B member 3)
- ARHGEF1 (Rho guanine nucleotide exchange factor 1)
- ARHGEF28 (Rho guanine nucleotide exchange factor 28)
- B3GALT4 (beta-1,3-galactosyltransferase 4)
- BCL9 (BCL9 transcription coactivator)
- BEND5 (BEN domain containing 5)
- BET1L (Bet1 golgi vesicular membrane trafficking protein like)
- C1RL (complement C1r subcomponent like)
- CBX4 (chromobox 4)
- CHMP6 (charged multivesicular body protein 6)
- CIAO3 (cytosolic iron-sulfur assembly component 3)
- CLCA1 (chloride channel accessory 1)
- CLUHP3 (CLUH pseudogene 3)
- CNIH3 (cornichon family AMPA receptor auxiliary protein 3)
- COBL (cordon-bleu WH2 repeat protein)
- CPAP (centrosome assembly and centriole elongation protein)
- CUL9 (cullin 9)
- DCAF4 (DDB1 and CUL4 associated factor 4)
- DNAJC28 (DnaJ heat shock protein family (Hsp40) member C28)
- DNAL4 (dynein axonemal light chain 4)
- ELOVL4 (ELOVL fatty acid elongase 4)
- ERN2 (endoplasmic reticulum to nucleus signaling 2)
- FAM120C (family with sequence similarity 120 member C)
- FAM184A (family with sequence similarity 184 member A)
- FAM86C1P (family with sequence similarity 86 member C1, pseudogene)
- FAT4 (FAT atypical cadherin 4)
- FBRS (fibrosin)
- FKBP10 (FKBP prolyl isomerase 10)
- FLVCR2 (FLVCR choline and putative heme transporter 2)
- GABBR1 (gamma-aminobutyric acid type B receptor subunit 1)
- GALNT14 (polypeptide N-acetylgalactosaminyltransferase 14)
- GALT (galactose-1-phosphate uridylyltransferase)
- GAN (gigaxonin)
- GIT1 (GIT ArfGAP 1)
- GMEB1 (glucocorticoid modulatory element binding protein 1)
- GNG4 (G protein subunit gamma 4)
- GPR19 (G protein-coupled receptor 19)
- GRAMD4 (GRAM domain containing 4)
- H1-3 (H1.3 linker histone, cluster member)
- H2BC11 (H2B clustered histone 11)
- H3C3 (H3 clustered histone 3)
- HOXC10 (homeobox C10)
- HROB (homologous recombination factor with OB-fold)
- IL2 (interleukin 2)
- INO80D (INO80 complex subunit D)
- ITK (IL2 inducible T cell kinase)
- JAM3 (junctional adhesion molecule 3)
- KDM4D (lysine demethylase 4D)
- KRT9 (keratin 9)
- LINS1 (lines homolog 1)
- LSM14B (LSM family member 14B)
- MAST3 (microtubule associated serine/threonine kinase 3)
- MDFI (MyoD family inhibitor)
- METTL25B (methyltransferase like 25B)
- MRNIP (MRN complex interacting protein)
- MXRA8 (matrix remodeling associated 8)
- MYL5 (myosin light chain 5)
- NBEAL2 (neurobeachin like 2)
- NKX3-2 (NK3 homeobox 2)
- NT5M (5',3'-nucleotidase, mitochondrial)
- PCOTH (prostate and testis expressed opposite C1QTNF9B and MIPEP)
- PHKG2 (phosphorylase kinase catalytic subunit gamma 2)
- PLEKHO1 (pleckstrin homology domain containing O1)
- PLSCR4 (phospholipid scramblase 4)
- PLXNB3 (plexin B3)
- PTPRH (protein tyrosine phosphatase receptor type H)
- RAB3A (RAB3A, member RAS oncogene family)
- RGCC (regulator of cell cycle)
- RHOBTB2 (Rho related BTB domain containing 2)
- RNF126P1 (ring finger protein 126 pseudogene 1)
- RPL23AP32 (ribosomal protein L23a pseudogene 32)
- RUFY2 (RUN and FYVE domain containing 2)
- SARS2 (seryl-tRNA synthetase 2, mitochondrial)
- SLC25A10 (solute carrier family 25 member 10)
- SLC4A8 (solute carrier family 4 member 8)
- SPEG (striated muscle enriched protein kinase)
- ST6GALNAC2 (ST6 N-acetylgalactosaminide alpha-2,6-sialyltransferase 2)
- TBP (TATA-box binding protein)
- TCTN2 (tectonic family member 2)
- TEAD3 (TEA domain transcription factor 3)
- TFAP4 (transcription factor AP-4)
- TRAPPC14 (trafficking protein particle complex subunit 14)
- TRIM25 (tripartite motif containing 25)
- TRIM66 (tripartite motif containing 66)
- TSC22D4 (TSC22 domain family member 4)
- TTLL7 (tubulin tyrosine ligase like 7)
- TUBA4B (tubulin alpha 4b)
- WDR33 (WD repeat domain 33)
- WNT10B (Wnt family member 10B)
- XRCC3 (X-ray repair cross complementing 3)
- ZNF211 (zinc finger protein 211)
- ZNF286A (zinc finger protein 286A)
- ZNF358 (zinc finger protein 358)
- ZNF480 (zinc finger protein 480)
- ZNF76 (zinc finger protein 76)
- ZNF768 (zinc finger protein 768)
